Organism: Homo sapiens
Source: Harmonizome dataset Tahoe Therapeutics Tahoe 100M Perturbation Atlas
Set type: drug perturbation
Association: gene-drug perturbation associations by differential expression of gene following drug perturbation
Measurement: gene expression by RNA-seq

Increased expression (100):
BIRC3 ECT2 TXNRD1 PCBP2 KIF5B PHLDA1 XPO1 SMCHD1 HSP90AA1 ZBTB20 DHX36 PRR16 CCNL1 TFG ZNF638 CHD1 ERBB4 PRKDC ZSWIM6 SEMA3C AKAP9 HSP90AB1 TEAD1 NFAT5 MBNL1
TBK1 WDR43 GPBP1 IL6ST PCM1 NEK7 NIPBL TPR PPP3R1 FXR1 DST PIK3CA VPS8 SNCA CPOX PUM2 TSC22D2 EEF2 PLK2 THOC1 KLHL24 SNX13 MED13L PPP4R1 CEP95
TOP2A SLC2A3 REV3L COG5 KMT2E RLF BRWD1 USP24 QKI DCBLD2 PTPRZ1 TAF1D NCKAP1 MATR3 PRKN AKT3 ROCK2 CRISPLD1 RAPGEF2 ZNF292 BLTP1 ARHGEF12 HELB TRA2A PHC3
UBA6 ZNF148 GMDS CENPF KTN1 RNMT ARRDC3 CD2AP ATP11B HIVEP2 LUC7L3 VRK2 PDZD8 NOP58 HBP1 OSBPL8 YTHDC1 MAP3K2 ERRFI1 PTK2 USP33 PTGES3 DHX29 MARCHF4 EIF4G2

Decreased expression (100):
- TMSB10 (thymosin beta 10)
- VIM (vimentin)
- PTMA (prothymosin alpha)
- EHBP1 (EH domain binding protein 1)
- SCD (stearoyl-CoA desaturase)
- MYL12B (myosin light chain 12B)
- RPS12 (ribosomal protein S12)
- GAPDH (glyceraldehyde-3-phosphate dehydrogenase)
- ACTG1 (actin gamma 1)
- AREG (amphiregulin)
- RPL35A (ribosomal protein L35a)
- TPT1 (tumor protein, translationally-controlled 1)
- HMGA2 (high mobility group AT-hook 2)
- TPI1 (triosephosphate isomerase 1)
- RPS19 (ribosomal protein S19)
- PDE4D (phosphodiesterase 4D)
- EGR1 (early growth response 1)
- RPS3 (ribosomal protein S3)
- JMJD1C (jumonji domain containing 1C)
- YBX3 (Y-box binding protein 3)
- FTL (ferritin light chain)
- CMIP (c-Maf inducing protein)
- RPS21 (ribosomal protein S21)
- RPL23 (ribosomal protein L23)
- RERE (arginine-glutamic acid dipeptide repeats)
- RPS6 (ribosomal protein S6)
- RPS27A (ribosomal protein S27a)
- RPL19 (ribosomal protein L19)
- ERC1 (ELKS/RAB6-interacting/CAST family member 1)
- RPL37 (ribosomal protein L37)
- RPLP2 (ribosomal protein lateral stalk subunit P2)
- RPL12 (ribosomal protein L12)
- AHNAK (AHNAK nucleoprotein)
- RPL37A (ribosomal protein L37a)
- RPS8 (ribosomal protein S8)
- RPS13 (ribosomal protein S13)
- AGAP1 (ArfGAP with GTPase domain, ankyrin repeat and PH domain 1)
- ERO1A (endoplasmic reticulum oxidoreductase 1 alpha)
- ASPH (aspartate beta-hydroxylase)
- ANKRD12 (ankyrin repeat domain 12)
- SEMA3A (semaphorin 3A)
- HNRNPA2B1 (heterogeneous nuclear ribonucleoprotein A2/B1)
- HSPA5 (heat shock protein family A (Hsp70) member 5)
- CALR (calreticulin)
- AKAP12 (A-kinase anchoring protein 12)
- BCHE (butyrylcholinesterase)
- RPL36 (ribosomal protein L36)
- SMURF2 (SMAD specific E3 ubiquitin protein ligase 2)
- CNRIP1 (cannabinoid receptor interacting protein 1)
- RPL34 (ribosomal protein L34)
- NHSL1 (NHS like 1)
- MTAP (methylthioadenosine phosphorylase)
- BABAM2 (BRISC and BRCA1 A complex member 2)
- RPS14 (ribosomal protein S14)
- RPL26 (ribosomal protein L26)
- MYL12A (myosin light chain 12A)
- EDARADD (EDAR associated via death domain)
- RPLP1 (ribosomal protein lateral stalk subunit P1)
- ANKRD11 (ankyrin repeat domain 11)
- PGK1 (phosphoglycerate kinase 1)
- SERPINB2 (serpin family B member 2)
- LRPPRC (leucine rich pentatricopeptide repeat containing)
- GNB1 (G protein subunit beta 1)
- RPS23 (ribosomal protein S23)
- PFN1 (profilin 1)
- H1-0 (H1.0 linker histone)
- RPL36A (ribosomal protein L36a)
- CAP1 (cyclase associated actin cytoskeleton regulatory protein 1)
- KLF6 (KLF transcription factor 6)
- RPL31 (ribosomal protein L31)
- MAP1B (microtubule associated protein 1B)
- RPS24 (ribosomal protein S24)
- PITPNC1 (phosphatidylinositol transfer protein cytoplasmic 1)
- RPL11 (ribosomal protein L11)
- RPS29 (ribosomal protein S29)
- NABP1 (nucleic acid binding protein 1)
- MTCL1 (microtubule crosslinking factor 1)
- KRR1 (KRR1 small subunit processome component)
- NR2F1 (nuclear receptor subfamily 2 group F member 1)
- ZNF804A (zinc finger protein 804A)
- RPS4X (ribosomal protein S4 X-linked)
- NAP1L1 (nucleosome assembly protein 1 like 1)
- GNAS (GNAS complex locus)
- SRGAP1 (SLIT-ROBO Rho GTPase activating protein 1)
- ANXA1 (annexin A1)
- RPS27 (ribosomal protein S27)
- LPP (LIM domain containing preferred translocation partner in lipoma)
- MTHFD1L (methylenetetrahydrofolate dehydrogenase (NADP+ dependent) 1 like)
- RPL38 (ribosomal protein L38)
- CUX1 (cut like homeobox 1)
- EIF4A1 (eukaryotic translation initiation factor 4A1)
- RPL9 (ribosomal protein L9)
- LRRC23 (leucine rich repeat containing 23)
- RPL18 (ribosomal protein L18)
- EIF4G3 (eukaryotic translation initiation factor 4 gamma 3)
- TRIO (trio Rho guanine nucleotide exchange factor)
- VTI1A (vesicle transport through interaction with t-SNAREs 1A)
- MYPN (myopalladin)
- S100A9 (S100 calcium binding protein A9)
- DDX5 (DEAD-box helicase 5)

Gene list: Busulfan_A-427
Busulfan perturbation in A-427 cell line (Tahoe Therapeutics)
